Experiment: Lhx1os experiment 206
Species: Mus musculus
Database: LncRNA2Target, expression changes after lncRNA knockdown or overexpression

Genes that go up (1315):
0610012D04Rik, 1110032F04Rik, 1500026H17Rik, 1700023H06Rik, 1700028I16Rik, 1700113H08Rik, 2210411M09Rik, 2310022B05Rik, 2410006H16Rik, 2610005L07Rik, 2610027K06Rik, 2610035F20Rik, 2700049A03Rik, 4833417C18Rik, 4930426L09Rik, 4930438A08Rik, 4930451E10Rik, 4930488N24Rik, 4930551O13Rik, 4931431C16Rik, 4933405L10Rik, 4933412L11Rik, 5730420D15Rik, 9430015G10Rik, 9530018H14Rik,
A1cf, A4galt, A730008H23Rik, A730081D07Rik, A930005N03Rik, A930006K02Rik, A930024N18Rik, AA474408, Abcc2, Abcg1, Abhd14b, Acaca, Acbd6, Acly, Acox2, Acp1, Actrt3, Acvr2b, Adam17, Adamts2, Adamts9, Adcy6, Adcyap1r1, Add1, Adgra2,
Adgrf5, Adgrl1, Adh6b, Adipor2, Adissp, Adora1, Adss1, Afap1l2, Ago2, Agpat1, Agrn, AI463170, AI661453, AI847159, Ak2, Akr7a5, Akt2, Akt3, Aldh2, Aldh3a2, Aldh5a1, Aldoa, Aldoc, Amer1, Amigo1,
Anapc2, Ankle1, Ankrd11, Ankrd37, Ankrd54, Anp32a, Ap1g2, Ap3b2, Apbb1, Aplnr, Aplp1, Aplp2, Apob, Apod, Apoe, Arf5, Arhgap27os1, Arhgap8, Arhgef1, Arhgef16, Arid1a, Arid2, Arid3a, Arid3b, Armh4,
Arpc1b, Arrb2, Arsa, Arsi, Asb12, Ascl2, Aspm, Atf7ip, Atp1a1, Atp1a2, Atp1b2, Atp5f1a, Atp6v1e2, Atp8b2, Atxn2l, AU015836, Aurka, Aurkb, AV026068, Avpr2, B230369F24Rik, B430212C06Rik, B4galt1, B4galt6, Baz2a,
BC053393, Bckdk, Bcl7a, Bcl7c, Bcor, Bcorl1, Bcr, Bhmt2, Bicra, Birc5, Bora, Braf, Brd3, Brd4, Bsg, Bspry, Bst2, Btbd2, Btf3-ps11, Btnl9, Bub1b, C030005K06Rik, C1qtnf9, C230062I16Rik, C2cd4d,
C79130, Ca14, Ca2, Ca4, Cables2, Cacnb3, Cad, Calm2, Camk1, Camsap3, Camta1, Cand2, Capn5, Carm1, Casc3, Casp9, Catsperg1, Cbfa2t3, Ccdc33, Ccdc61, Ccdc77, Ccdc85c, Ccl5, Ccna2, Ccnb1,
Ccnb2, Ccnd3, Cd160, Cd164, Cd200r3, Cd22, Cd5, Cd82, Cd9, Cdc20, Cdc42ep4, Cdc45, Cdc50b, Cdca2, Cdca7, Cdca7l, Cdca8, Cdh11, Cdk1, Cdk16, Cdkn1b, Cdkn1c, Cdt1, Cdx2, Cebpa,
Cebpb, Cecr2, Cenpe, Cenpf, Cenpm, Cep131, Cep164, Cep250, Cfap20, Cfap20dc, Cfap70, Chaf1a, Chchd10, Chd4, Cldn3, Clic4, Cln6, Clybl, Cmpk2, Cnnm3, Cnot1, Col5a1, Colec11, Cotl1, Cox7a2l,
Cox8c, Cpn2, Cpsf1, Cpsf3, Crb2, Creb3l2, Creb3l4, Crip1, Crls1, Crry-ps, Cryzl2, Csf2ra, Csk, Csrp2, Cst3, Ctdsp1, Ctdsp2, Cthrc1, Ctsh, Cttn, Cxcr4, Cyb5r1, Cygb, Cyp2d22, Cyp2e1,
Cysrt1, D830024N08Rik, Daam2, Dab2, Dag1, Dao, Daw1, Dazap1, Dazap2, Dbp, Dcaf8, Dclk2, Dcph1, Ddah2, Ddx59, Defb42, Dennd1a, Dennd4b, Des, Dgkd, Dguok, Dhcr7, Dhrs7l, Dis3l2, Dkk1,
Dlg4, Dlgap5, Dlk1, Dlx3, Dmrtc1a, Dnmbp, Dnmt3a, Dnmt3b, Dnpep, Doc2g, Dock9, Dop1b, Dpp4, Dppa5a, Dpysl2, Dtl, Dusp7, Dusp9, Dynll1, E030044B06Rik, E130215H24Rik, E230025N22Rik, E2f1, Ebpl, Ect2,
Ect2l, Eef1a1, Eef1g, Eef2, Efcab10, Efemp2, Efhb, Efna1, Efnb1, Efnb3, Ehmt1, Ehmt2, Eif3f, Eif3h, Eif3i, Eif4b, Eif4h, Elf3, Eno1, Entpd4b, Entpd6, Ep400, Epas1, Epb41, Epb42,
Epcam, Ephb3, Epn1, Erbb2, Erdr1x, Erich3, Espl1, Esr2, Esx1, Etfbkmt, Evx1, Exosc5, Ext2, Ezh1, Ezr, Faap20, Fads1, Fads2, Fahd2a, Fam117a, Fam117b, Fam180a, Fam193a, Fam193b, Fam228a,
Fasn, Fau, Fbln1, Fbln2, Fbxl14, Fbxl19, Fbxo21, Fbxo36, Fbxo5, Fcgr3, Fcho1, Fcsk, Fem1c, Fgd1, Fgd5, Fgf5, Fgf8, Fgfbp1, Fgfr1, Fgfr2, Fgfr3, Fgfrl1, Fignl2, Fkbp7, Flii,
Foxa2, Foxa3, Foxf1, Foxh1, Foxk2, Foxn2, Foxo4, Foxr1, Frmd6, Frs3, Fth1, Fto, Fubp1, Fut1, Fuz, Fzr1, G0s2, G6pc3, Gab3, Galk1, Galnt15, Ganab, Gapdh-ps15, Gars1, Gas1,
Gata2, Gata4, Gata5, Gata6, Gbp11, Gck, Gdf5, Gdi1, Gfi1b, Gigyf2, Gins2, Gip, Gjb3, Gjc3, Glb1, Gli2, Glod4, Glul, Gm10015, Gm10232, Gm1043, Gm10535, Gm10766, Gm10873, Gm11201,
Gm11205, Gm11536, Gm11703, Gm11793, Gm11868, Gm11981, Gm12091, Gm12196, Gm12333, Gm12338, Gm12696, Gm12781, Gm12844, Gm12846, Gm13012, Gm13620, Gm13642, Gm13655, Gm13929, Gm14537, Gm15179, Gm15239, Gm15458, Gm15614, Gm15991,
Gm16208, Gm16470, Gm17059, Gm17552, Gm18499, Gm18905, Gm20636, Gm2423, Gm26627, Gm26703, Gm26717, Gm27234, Gm28455, Gm29443, Gm31266, Gm31513, Gm31763, Gm32479, Gm34081, Gm3571, Gm36584, Gm37120, Gm38414, Gm39459, Gm40040,
Gm40117, Gm45620, Gm4573, Gm46210, Gm46212, Gm5898, Gm6161, Gm6627, Gm6710, Gm6767, Gm6934, Gm8146, Gm8213, Gm8623, Gm8730, Gm8797, Gm8942, Gm8961, Gm8991, Gm9, Gm9077, Gm9616, Gm9964, Gnai2, Gnb4,
Got2, Gpc1, Gpc3, Gpi1, Gprasp1, Gpt2, Gpx3, Gpx4, Gramd4, Grb10, Grb7, Greb1, Greb1l, Grhpr, Grk3, Gstt1, Gtf3c5, Gtpbp1, Gys1, Gzme, H19, H1f0, H1f10, H2-D1, H2-K1,
H2-T18, H2ax, H2az1, H2az2, H3f3a, Haghl, Hand1, Hba-x, Hcfc1r1, Hcst, Hdac5, Hdgf, Heatr4, Hes7, Hey2, Hic2, Hif3a, Hmgb1, Hmgb2, Hmgcs1, Hmgn2, Hmgn5, Hmgxb4, Hnf4a, Hnrnpa0,
Hnrnpa1, Hnrnpul1, Homez, Hoxa10, Hoxa4, Hoxc8, Hs3st3b1, Hsd11b1, Hsd17b10, Hsdl1, Hsp90ab1, Hspa8, Hyi, Id1, Id3, Idh2, Ier5l, Ifitm1, Ifitm2, Ifnlr1, Igf2bp2, Igf2bp3, Igf2r, Igfbp4, Igfbp5,
Ighd, Ighv5-12, Igsf8, Ik, Il10ra, Impdh2, Inf2, Ipo5, Ipo9, Ipp, Iqcc, Iqce, Iqcf1, Iqsec2, Isoc1, Itgb5, Itsn1, Ivns1abp, Jak3, Jcad, Kars1, Kat2a, Kat6a, Katnal2, Kcnip2,
Kcnrg, Kctd15, Kctd18, Kctd19, Kdelr1, Kdm5b, Khk, Kif15, Kif19a, Kif20a, Kif21b, Kif22, Kif26a, Kif27, Kif2c, Kifc2, Kit, Klf13, Klf15, Klhdc7a, Klhl13, Klk14, Klk1b22, Kmt5a, Kmt5c,
Ksr1, L3mbtl3, Lama1, Lama4, Lamb2, Lamc1, Large2, Larp1, Lbr, Ldha, Leng8, Lgals3bp, Lgmn, Lhfpl2, Lhfpl5, Lhx1os, Lifr, Lig1, Limd2, Lin28a, Lin9, Liph, Llgl1, Lmnb1, Lmnb2,
Lmntd1, Lonp1, Lrcol1, Lrfn1, Lrp1, Lrp3, Lrp5, Lrp6, Lrpap1, Lrrc42, Lrrn4, Lrrtm4, Macrod1, Macroh2a2, Mad2l2, Magea9, Maged1, Maob, Map3k4, Mapk1ip1l, Mapk3, Mapk8ip3, Marchf10, Marchf6, Maz,
Mbnl3, Mcm2, Mcm3, Mcm4, Mcm5, Mcm6, Mcm7, Mcph1, Mdc1, Mdk, Med25, Mef2d, Meg3, Megf8, Meiob, Melk, Mfsd12, Mgat4b, Mif, Mir1938, Mir296, Mir3076, Mir503, Mir6908, Mir697,
Mir7003, Mir708, Mir7087, Mir8102, Miso1, Misp, Mixl1, Mki67, Mknk2, Mmp2, Mms19, Moap1, Mogs, Mpdz, Mpl, Mrfap1, Mrpl52, Msi1, Msx1, Msx2, Mta1, Mta3, Mtbp, Mthfd1l, Mtss2,
Mvb12a, Mybl2, Myh10, Myh14, Myh9, Myo18a, Myo1b, Myoc, Myrf, N4bp2, Nab2, Naca, Nadk2, Naip5, Nasp, Nav1, Naxe, Ncapd2, Ncaph2, Ncor2, Nctc1, Ndrg1, Ndufa3, Ndufaf2, Nedd4,
Neil1, Nek6, Nek8, Nek9, Nelfa, Nelfe, Nfya, Nherf1, Nid2, Nisch, Nkd1, Nlgn2, Nono, Nop53, Notch1, Noxred1, Npepps, Nphp3, Nrk, Nrp1, Nsmce1, Nsmf, Nt5dc2, Nudc, Nudt8,
Nup133, Nup188, Nusap1, Nvl, Nxf7, Nxnl1, Nxph4, Nyap1, Nynrin, Oas1b, Oas3, Oaz1, Obox4-ps36, Obsl1, Ogdhl, Olfm1, Olfml2a, Or10v1, Or7c70, Or9a4, Osgep, Oxa1l, P2ry4, P3h2, P4ha1,
Pabpc1, Pabpc4l, Pacsin2, Padi3, Pafah1b3, Paics, Pan2, Papola, Papss1, Paqr7, Park7, Parp1, Parvb, Pask, Pax7, Pbk, Pbx2, Pcbp1, Pcdhac2, Pced1b, Pck2, Pcnx1, Pde4a, Pdgfrb, Pdia6,
Pdk1, Pdlim4, Pdzd11, Pebp1, Peds1, Peg10, Peg12, Peg3, Pex19, Pex5, Pex6, Pfdn2, Pfkfb4, Pfkl, Pfkm, Pfkp, Pgam2, Pgghg, Pgk1, Phb2, Phf13, Phf2, Phf21a, Phgdh, Phlda2,
Phlpp2, Pigs, Pik3c2g, Pim3, Pimreg, Pir, Pitpnm1, Pkdcc, Pkm, Pkmyt1, Pknox2, Pla2g15, Pla2g2c, Plaat1, Plac1, Platr28, Plcd1, Plcg1, Plekha5, Plekha6, Plekhg3, Plk1, Plpp3, Plvap, Plxna4,
Pmp22, Pms1, Pnpla1, Pnrc1, Podxl, Pold1, Pold2, Polh, Pomc, Ppard, Ppif, Ppp1cc, Ppp1r17, Ppp1r9b, Ppp2r5c, Pramel13, Prap1, Prdm15, Prdm6, Prex1, Prkce, Prkcz, Proc, Proca1, Prok1,
Prpf40b, Prr36, Prr5, Prr5l, Prrc1, Prrc2a, Prrc2c, Prss33, Prss57, Prss8, Prtg, Prxl2a, Prxl2c, Psap, Psip1, Psmb1, Psmb2, Psmd3, Ptch1, Ptges3, Ptms, Ptov1, Ptprf, Pttg1, Pvrig,
Pwwp3a, Qars1, Rab11fip1, Rab11fip4, Rab3il1, Rabl6, Racgap1, Rack1, Rad21, Rad51ap1, Radil, Rai1, Ralgds, Raly, Rasd2, Rasl2-9, Rassf2, Rbbp6, Rbm8a, Rbmxl1, Rbpms, Rbpms2, Rcn1, Rcn3, Rdh11,
Reep4, Reep6, Reps1, Rffl, Rftn1, Rgn, Rgs3, Rgs5, Rhox5, Rhox6, Rhpn2, Rilpl1, Rnaseh2c, Rnf213, Rnf31, Rpl10a, Rpl11, Rpl12, Rpl13, Rpl15, Rpl15-ps2, Rpl17, Rpl18, Rpl18a, Rpl19-ps1,
Rpl22, Rpl23, Rpl23a, Rpl26, Rpl27, Rpl27a, Rpl28, Rpl3, Rpl3-ps1, Rpl31, Rpl32, Rpl34-ps1, Rpl36, Rpl36a, Rpl37, Rpl37a, Rpl4, Rpl41, Rpl5, Rpl5-ps2, Rpl6, Rpl7a, Rpl8, Rplp1, Rplp2,
Rps10, Rps12, Rps14, Rps15, Rps16, Rps17, Rps18, Rps19, Rps2, Rps20, Rps21, Rps23, Rps24, Rps25, Rps26, Rps27, Rps27a, Rps27rt, Rps28, Rps29, Rps3, Rps3a3, Rps5, Rps6-ps1, Rps6ka1,
Rps6ka6, Rps7, Rps7-ps3, Rps8, Rps8-ps4, Rps9, Rpsa, Rras, Rrbp1, Rrp1b, Rsrc1, Rsrc2, Rtf1, Rtl9, Rtp4, Rwdd3, Rxra, S100g, Sall1, Sall4, Samd1, Saxo1, Sbk2, Scaf1, Scaf11,
Scd1, Scd2, Sclt1, Scn10a, Sec14l1, Selenop, Sem1, Sema4c, Sema4d, Sema4g, Serbp1, Sertad3, Setd1a, Setd5, Setd6, Sf1, Sfpq, Sfxn1, Sgo2b, Sgsm1, Sh2d5, Sh3bp5, Sh3pxd2b, Shfl, Shisa3,
Shisal1, Shisal2a, Shmt2, Sin3a, Sin3b, Sirt6, Six2, Ska1, Ski, Skp2, Slbp, Slc11a1, Slc16a1, Slc16a3, Slc25a15, Slc25a39, Slc29a1, Slc29a2, Slc2a2, Slc2a3, Slc34a2, Slc36a1os, Slc36a3, Slc38a4, Slc44a2,
Slc45a3, Slc4a5, Slc5a5, Slc68a1, Slc7a5, Slc7a8, Slc9a1, Slc9a5, Slfn2, Smad6, Smarcal1, Smarcc2, Smarcd2, Smc1a, Smc4, Smim33, Smtnl2, Snai1, Snhg11, Snord37, Snord58b, Snrnp70, Soat2, Socs3, Sorbs3,
Sox12, Sp3, Spaca7b, Spag5, Spata13, Spats2l, Spc24, Spmap2l, Spns2, Spry1, Srebf1, Srebf2, Srp68, Srrm1, Srrm2, Srsf9, Ssr4, Ssrp1, St3gal5, St6gal1, St6galnac4, Stab2, Stag3, Stard8, Stat2,
Stat5b, Steap3, Stip1, Stk24, Stxbp2, Sult5a1, Sumo1, Supt5, Suv39h1, Suv39h2, Syt7, Szrd1, T2, Tac2, Taf5l, Tal1, Tbcc, Tbl2, Tbrg1, Tbx20, Tbx3, Tcf21, Tcf3, Tcf7l1, Tcl1b4,
Tcof1, Tead2, Tecr, Tep1, Tert, Tfap2c, Tfdp1, Tfeb, Tfec, Tgfb1, Thap4, Thra, Timeless, Tinagl1, Tinf2, Tjp3, Tk1, Tkt, Tle3, Tln2, Tmem106c, Tmem11, Tmem119, Tmem176a, Tmem201,
Tmem37, Tmem39b, Tmem94, Tmem95, Tmsb10, Tnfaip2, Tnfrsf1a, Tnks, Tnnc1, Tns4, Top2a, Tpi1, Tpx2, Tra2b, Trf, Trim25, Trim27, Trim43c, Trim61, Triobp, Trmt11, Tsen15, Tsen2, Tsen34, Tspan10,
Tspan14, Ttc21b, Ttc27, Ttc5, Ttc6, Ttll10, Ttll12, Ttll6, Tuba3b, Tubb5, Tubg1, Txnip, Tyro3, Uaca, Ubald2, Ube2c, Uevld, Uhrf1, Uimc1, Unc13a, Unc45bos, Unc5c, Ung, Unk, Upk1a,
Urgcp, Use1, Usp11, Usp12, Usp28, Usp3, Vars1, Vars2, Vasn, Vdac1, Vegfa, Vegfb, Vill, Vmn2r-ps99, Vrk3, Vrtn, Vstm2b, Wbp1, Wbp2, Wdr76, Wdr86, Wipi1, Wiz, Wnk2, Wnt7b,
Wtip, Wwox, Wwp2, Xpot, Xrcc6, Xtbd1, Xylt2, Yif1b, Ywhah, Zar1, Zbtb10, Zbtb39, Zc3h4, Zc3hav1l, Zcchc3, Zeb1, Zer1, Zfp143, Zfp292, Zfp334, Zfp341, Zfp362, Zfp36l2, Zfp395, Zfp41,
Zfp458, Zfp472, Zfp516, Zfp687, Zfp7, Zfp710, Zfp872, Zfp983, Zfpm1, Zfr2, Zkscan17, Zmiz1, Zmiz2, Zmynd8, Zwilch

Genes that go down (1292):
1110004F10Rik, 1190028D05Rik, 1700012B09Rik, 1700020L24Rik, 1700030C10Rik, 1810019D21Rik, 2210406O10Rik, 2500002B13Rik, 2810433D01Rik, 2900026A02Rik, 3110056K07Rik, 3222401L13Rik, 4632404M16Rik, 4732414G09Rik, 4833418N02Rik, 4930465K10Rik, 4930509G22Rik, 4930556N13Rik, 4930596I21Rik, 4933406F09Rik, 5031439G07Rik, 5330411J11Rik, 6330403L08Rik, 6720483E21Rik, 9130008F23Rik,
9330175E14Rik, A130012E19Rik, A130051J06Rik, A230072E10Rik, A230083N12Rik, AA543401, AA986860, Abca1, Abcb1a, Abcb1b, Abcg2, Abhd12, Abhd2, Abhd4, Abracl, Abtb2, Acox1, Acta1, Acta2, Actb, Actg1, Actl7a, Actn1, Actn4, Actr1a,
Actr3, Adad1, Adam23, Adam9, Adamts1, Adamts5, Adamts7, Adgrg2, Adrb2, Aen, AF067061, Afap1, Ahnak, Ahnak2, Ajuba, Ak1, Akap12, Akr1b1, Akt1s1, Aldh4a1, Aldh7a1, Als2, Alyreffm2, Amotl1, Ampd1,
Amz1, Anapc16, Angpt2, Ankar, Ankrd12, Ankrd44, Ankrd52, Anks1b, Ano6, Anxa1, Anxa2, Anxa3, Anxa5, Anxa6, Aopep, Aox4, Ap1m1, Ap1s2, Ap2m1, Apaf1, Apc, Aqp3, Arap2, Arf3, Arhgap1,
Arhgap20, Arhgap23, Arhgap35, Arhgef28, Arhgef4, Arid5b, Arl6ip5, Arl8a, Armcx4, Arpc4, Arpc5, Arpp21, Asah1, Asb6, Ass1, Atad1, Atad2b, Atf3, Atf6b, Atg16l1, Atg2a, Atg9b, Atl3, Atp13a1, Atp2b1,
Atp5mg, Atp5pf, Atp6ap1, Atp6v0a2, Atp6v0b, Atp6v0d1, Atp6v0e2, Atp6v1h, Atrn, Atxn1, Axl, Azin2, B2m, Bag1, Basp1, Baz1a, Bbc3, Bbs7, BC028528, BC031181, Bcar1, Bclaf1, Bdh1, Bhlhe40, Bin1,
Blcap, Blmh, Bloc1s2, Bltp1, Blzf1, Bmp1, Bnip2, Bok, Bop1, Brd2, Brms1, Btbd10, Btbd19, Btg1, Btg2, Bysl, Bzw1, C030010L15Rik, C130083M11Rik, C8a, Cacna1a, Cacna1g, Cacna1i, Cald1, Calr,
Camk2n2, Camsap1, Cap1, Capn2, Capns1, Capzb, Card10, Carhsp1, Cast, Cav1, Cavin1, Cbarp, Ccdc116, Ccdc120, Ccdc142, Ccdc25, Ccdc81, Ccdc88c, Ccn1, Ccn2, Ccn4, Ccnc, Ccnd1, Ccndbp1, Ccng1,
Cd151, Cd248, Cd300lb, Cd72, Cd81, Cdc34, Cdc42bpg, Cdc42ep3, Cdh1, Cdh9, Cdipt, Cdk12, Cdk6, Cdkl2, Cdkn1a, Cdkn2a, Cdv3, Cemip, Cend1, Cep170b, Cercam, Cers5, Cers6, Cfl1, Cfl2,
Cgn, Chmp4c, Chst12, Chst15, Cib1, Cipc, Ckb, Clcn5, Clcn7, Cldn1, Cldn10, Cldn4, Cldn6, Clec18a, Clip1, Clptm1l, Clta, Cltb, Cltc, Clu, Clvs2, Cmtm7, Cnn1, Cnn2, Cntfr,
Cobl, Col11a1, Col12a1, Col16a1, Col2a1, Col4a1, Col4a2, Col4a5, Col5a2, Col6a4, Col8a1, Commd3, Coro1c, Cox7c-ps1, Cpe, Cpeb2, Cpne2, Cpsf2, Cpt1c, Creb3, Creb3l1, Crim1, Crip2, Crlf1, Crnkl1,
Cryaa, Cryab, Cs, Csf1, Csrp1, Cstb, Cth, Ctnnd1, Ctnnd2, Ctsb, Ctsd, Ctsl, Cttnbp2nl, Ctxn1, Cul5, Cxcl10, Cxcl16, Cyb561d2, Cyb5d1, Cyfip2, Cyp1a1, Cysltr2, D330023K18Rik, D630002J18Rik, D630023F18Rik,
D730045B01Rik, D830030K20Rik, Dcaf7, Dcbld2, Dctn4, Dcx, Ddah1, Ddit4, Ddr1, Ddx1, Ddx39a, Ddx3x, Def6, Dennd2a, Dgka, Dhx9, Dip2b, Diras1, Dkk2, Dlc1, Dlgap4, Dmd, Dmrt2, Dnah5, Dnaja1,
Dnajb11, Dnajb5, Dnajc13, Dnajc5, Dnajc9, Dock11, Dock5, Dolk, Dop1a, Dph3, Dpm2, Dpp7, Dppa2, Dpysl3, Drd2, Dscaml1, Dsp, Dstn, Dusp1, Dusp10, Dusp12, Dusp14, Dusp3, Dusp4, Dusp5,
Dusp8, Dync1h1, Dync1i2, Dynll2, Ecm1, Ecm2, Eda2r, Edem3, Edn1, Eef1akmt4, Eeig2, Efemp1, Efnb2, Ehd4, Eif1, Eif1ad15, Eif1ad8, Eif2s3x, Eif3c, Eif4a3l1, Eif4g2, Elk3, Eloc, Elovl4, Eml5,
Emp1, Enah, Enc1, Endod1, Eng, Eno3, Epb41l1, Epg5, Epha2, Eppk1, Ercc1, Ercc5, Erich6, Esco1, Esf1, Etl4, Etv4, Exoc1, Eya4, F3, Fam107b, Fam131b, Fam13a, Fam13b, Fam181a,
Fam229a, Fam243, Fam50a, Fas, Fat1, Fblim1, Fcgr1, Fermt1, Fermt2, Fgf13, Fgf7, Fhl3, Filip1l, Fkbp9, Fktn, Flcn, Flna, Flnb, Flnc, Flrt3, Flt4, Fmr1nb, Fn1, Fndc3b, Fosb,
Fosl1, Fosl2, Foxd3, Fpgt, Frmd8, Frrs1, Fscn1, Fst, Fstl1, Ftl1, Fuca1, Fxyd6, Fzd1, Gabarap, Gabarapl2, Gadd45a, Gadd45g, Gask1b, Gbe1, Gbp2, Gbp2b, Gcc1, Gchfr, Gde1, Gdf6,
Gemin4, Get3, Gfm1, Gli3, Glipr2, Glis3, Glra1, Glrx3, Gm10409, Gm10501, Gm11533, Gm12371, Gm12411, Gm12610, Gm12795, Gm12799, Gm13034, Gm13135, Gm13288, Gm13546, Gm13836, Gm14018, Gm14149, Gm14154, Gm15396,
Gm15446, Gm15473, Gm16170, Gm16287, Gm16410, Gm16411, Gm16685, Gm16755, Gm17644, Gm17827, Gm17981, Gm18555, Gm19040, Gm19164, Gm19345, Gm20234, Gm20257, Gm20949, Gm21321, Gm26650, Gm26808, Gm26944, Gm30173, Gm30228, Gm30934,
Gm31432, Gm3149, Gm32786, Gm32856, Gm33103, Gm33378, Gm34121, Gm34397, Gm3468, Gm34730, Gm35208, Gm35648, Gm36551, Gm36595, Gm36816, Gm38979, Gm43549, Gm4430, Gm4518, Gm45910, Gm46332, Gm46349, Gm5380, Gm5435, Gm5464,
Gm5773, Gm5796, Gm5837, Gm6341, Gm6909, Gm7084, Gm7287, Gm7676, Gm8227, Gm8282, Gm9484, Gm9583, Gm9750, Gm9845, Gm9908, Gm9961, Gns, Gosr2, Gp5, Gpat4, Gpc4, Gprc5a, Gpx1, Grhl3, Grin2b,
Grip1, Grm8, Grn, Gsn, Gss, Gsto1, Gtf2h1, Gtf3c1, Gtpbp4, Gtse1, H1f2, H3c15, H4c17, H4c9, Hbegf, Hdgfl3, Hdlbp, Heatr1, Hectd4, Herc2, Hipk3, Hivep1, Hivep2, Hmgb1-ps6, Hmgn1,
Hmgn3, Hoxb9, Hoxc13, Hras, Hs6st2, Hs6st3, Hsd17b14, Hsf5, Hspa5, Hspb1, Hspb8, Hspg2, Hyal1, Ier3, Ier5, Iffo2, Igbp1b, Igf1r, Igfbp2, Iglon5, Igsf9, Igsf9b, Il12rb2, Il15ra, Il1bos,
Il23a, Ildr2, Impact, Inhba, Inpp5a, Irf2bp2, Irf2bpl, Ism1, Itch, Itga3, Itga5, Itga6, Itgav, Itgb1, Itpkb, Itpripl2, Itsn2, Jmjd1c, Jun, Jup, Kank4os, Kcnc3, Kcnj4, Kcnk1, Kcnk13,
Kcnmb1, Kctd16, Kif1a, Kif1b, Kif1c, Kif5c, Klf5, Klf6, Klf7, Klf9, Kpna4, Krt18, Krt19, Krt28, Krt8, Krtap1-5, Lama3, Lamc2, Lamp1, Lars2, Lasp1, Letm1, Lfng, Lgals1, Lgals3,
Lgr4, Lhx9, Lipo2, Lmna, Lmo7, Lox, Loxl4, Lpin3, Lpp, Lratd1, Lratd2, Lrp1b, Lrp2, Lrrc28, Lrrc32, Lrrc47, Lrrc59, Lrrc75aos1, Lrrk1, Lrrtm1, Ltbp1, Luc7l2, Lurap1l, Luzp1, Luzp2,
Ly6h, Ly96, Lysmd2, Macf1, Mak16, Malat1, Man2a1, Man2b1, Map1b, Map1lc3b, Map3k7, Map3k9, Map4k4, Map6, Mapk6, Mapkapk3, Mapre1, Marchf1, Marchf4, Marchf5, Marcksl1, Mark3, Marveld1, Mast4, Matn4,
Mbnl1, Mcam, Mcl1, Mdm2, Mdn1, Mecom, Med22, Med23, Mepce, Mest, Mettl16, Mfge8, Mgat5b, Mical2, Micall1, Micos10, Midn, Miga1, Mir1943, Mir22hg, Mir6929, Mir8091, Mlec, Mmd, Mmp14,
Morn3, Mprip, Mras, Mreg, Mrps22, Mslnl, Msn, Msrb3, mt-Co1, mt-Nd1, mt-Nd4, Mxd1, Myadm, Mybpc3, Myl1, Myl12a, Myl6, Myo10, Myo5a, Myo9b, Myof, Myog, Myom2, Myoz1, Nars1,
Nat6, Nbea, Nbeal2, Nbl1, Ncbp2, Nckap5l, Ndfip1, Ndfip2, Nedd9, Nefl, Nefm, Negr1, Nell1, Nell2, Nes, Neurod1, Nexn, Nfatc2, Nfia, Nfib, Nfil3, Ngfr, Nhlrc3, Nhp2, Niban2,
Nipal4, Nkain1, Nkain4, Nkx2-2, Nnat, Noc3l, Noct, Nog, Nol8, Nom1, Npas3, Nppb, Nptn, Nptx2, Nr0b1, Nrep, Nrip1, Nt5e, Nt5m, Nubp2, Nxn, Odc1, Odf1, Or12d2, Or14a257,
Or1ab2, Or2w25, Or4a74, Or52k2, Or5d43, Or6k2, Or6x1, Orai1, Osbpl3, Osbpl5, Osr1, Otud1, Otud7b, Ovol3, Oxct1, P4hb, Pabpn1l, Pacs2, Padi2, Palld, Palm3, Patz1, Pawr, Pax2, Pax9,
Pbxip1, Pcdhgb5, Pcyt1a, Pdcd6ip, Pdcl3, Pde10a, Pde4dip, Pdf, Pdgfa, Pdgfb, Pdia3, Pdia5, Pdk3, Pdlim1, Pdlim5, Pdlim7, Perp, Pfkfb3, Pgrmc1, Phf20-ps, Phf20l1, Phlda1, Phlda3, Phldb2, Phyhipl,
Picalm, Pidd1, Pierce1, Piezo1, Pigm, Pik3c2a, Pik3cb, Pik3r3, Pin4, Pitpnc1, Pitrm1, Pkd1, Plat, Platr10, Plau, Plaur, Plec, Plekho2, Plin2, Plk2, Plod2, Plpbp, Pls3, Plscr3, Plxdc2,
Plxna1, Pm20d1, Pmaip1, Pmepa1, Pml, Pno1, Pnp, Podn, Poglut1, Polk, Polr2a, Polr2g, Polr2l, Polr3d, Pou3f1, Pou3f4, Ppfia2, Ppip5k2, Ppl, Ppm1h, Ppp1r10, Ppp1r13l, Ppp1r14b, Ppp1r15a, Ppp1r18,
Ppp1r2, Ppp1r36, Ppp2r2b, Ppp2r5b, Ppp4r1, Ppp4r3b, Prdx1, Prex2, Prkag2os1, Prmt8, Proser1, Proser2, Prpf8, Prph, Prps2, Prrg4, Prss23, Prss23os, Prss56, Prune2, Psma4, Psmb5, Psmc1, Psmc6, Psmd8,
Ptgs2, Ptk2b, Ptpmt1, Ptpn11, Ptpn14, Ptpn20, Ptprg, Ptprn, Ptprt, Purb, Pygo2, Pzp2, Qki, Qpctl, Qsox1, Rab11fip5, Rab40c, Rab5c, Rab7, Rai14, Ranbp9, Rap2a, Rapgef3, Rars1, Rasa1,
Rasal2, Rasgef1c, Rasgrp2, Rasl11b, Rbbp7, Rbm45, Rbm46, Rbms1, Rc3h2, Rcsd1, Rdh10, Reep5, Rev1, Rev3l, Rexo2, Rheb, Rhob, Ric1, Ric8a, Riok3, Rmnd5b, Rn7sk, Rnd3, Rnf14, Rnf185,
Rnf41, Rnf6, Robo2, Rock2, Rrp12, Rrp8, Rsu1, Rtn4, Rxrg, S100a11, S100a6, S1pr2, Samd11, Samd12, Samd4, Samtor, Saraf, Sat1, Sbk1, Sbno1, Scamp2, Scap, Scarf2, Scin, Scn1b,
Scrn1, Scube3, Sdc2, Sdc3, Sec16b, Sec23ip, Sec31a, Selenoh, Selenok, Selenow, Sema3b, Sema3c, Sema6a, Senp3, Senp5, Septin11, Serinc1, Serp1, Serpinb9, Serpinb9b, Serpine1, Serpine2, Sertad2, Sesn2, Setd7,
Sf3b4, Sfn, Sgsm2, Sh2b1, Sh3bgrl3, Sh3pxd2a, Sh3yl1, Shisa4, Shroom1, Sidt2, Siglec15, Skil, Slc12a4, Slc14a2, Slc19a2, Slc25a25, Slc25a3, Slc25a47, Slc2a1, Slc2a6, Slc30a2, Slc30a3, Slc35b1, Slc35d3, Slc35e3,
Slc35e4, Slc35h1, Slc38a1, Slc39a14, Slc39a6, Slc44a1, Slc4a11, Slc5a1, Slc6a2, Slc7a11, Slc7a7, Slco5a1, Slmap, Smcr8, Smg5, Smim3, Smox, Smpdl3b, Smtn, Smurf1, Snord35a, Snx12, Snx15, Snx3, Snx30,
Son, Sorbs2, Sox6, Spaca6, Sparc, Specc1, Spen, Spmip8, Spns1, Spring1, Sprr3, Spry4, Spsb1, Spsb4, Spta1, Sptan1, Srf, Srxn1, Ssr3, St14, Stard13, Stmn4, Stmp1, Strn, Stx3,
Sulf2, Sult4a1, Sumf1, Susd3, Svop, Syce1l, Syf2, Syncrip, Synj1, Synm, Synpo2l, Syt11, Syt17, Syvn1, Tacc2, Taco1os, Taf1c, Taf9, Tafa2, Tagln2, Taok1, Tbc1d2, Tbc1d8, Tcea3, Tchh,
Tctn2, Teddm1b, Tenm3, Tes, Tesk1, Tex13d, Tex261, Tgfb1i1, Tgfb2, Tgfbrap1, Tgif1, Tgm6, Thbs1, Thrb, Thy1, Timp3, Tjp2, Tlcd3b, Tle4, Tln1, Tm2d2, Tm4sf1, Tmeff1, Tmeff2, Tmem100,
Tmem117, Tmem130, Tmem131, Tmem150a, Tmem151a, Tmem183a, Tmem184b, Tmem185b, Tmem19, Tmem245, Tmem38a, Tmem51, Tmem59, Tmem63b, Tmem74, Tmem92, Tmppe, Tmprss11d, Tmprss7, Tmsb4x, Tmtc3, Tnc, Tnfaip1, Tnfaip3, Tnfrsf10b,
Tnfrsf12a, Tnfrsf19, Tns1, Tom1, Tpbg, Tpk1, Tpm1, Tpm2, Tpm3, Tpp1, Traf3, Trak2, Trim35, Trir, Trmt13, Trp53, Trpm3, Tsc2, Tsc22d1, Tsku, Tspan2, Tspan7, Tssc4, Ttc14, Ttc17,
Ttc9, Tuba1a, Tuba4a, Tubb2b, Tubb3, Tubb6, Tuft1, Txn1, Txn2, Uba1, Uba5, Ubald1, Ube4a, Ublcp1, Ubn2, Ubxn4, Uchl1, Unc119b, Usp15, Usp24, Utp20, Utp4, Utrn, Vat1, Vcl,
Vcp, Vdac3, Vgf, Vgll3, Vim, Vinac1, Vipas39, Vmp1, Vopp1, Vps11, Vps13a, Vps33a, Vps36, Vwa3b, Washc2, Washc5, Wbp1l, Wdr1, Wdr35, Wdr4, Wdr74, Wdr81, Wif1, Wls, Wnt10a,
Wnt10b, Wnt16, Wnt3, Wnt4, Wnt6, Wnt7a, Wnt9a, Wsb1, Wsb2, Xirp2, Ybx1-ps2, Ypel5, Ywhab, Ywhag, Ywhaq, Zbbx, Zbtb7b, Zc3h12a, Zcwpw2, Zdbf2, Zeb2os, Zfand2a, Zfhx3, Zfp1003, Zfp110,
Zfp503, Zfp558, Zfp568, Zfp626, Zfp644, Zfp664, Zfp827, Zfp846, Zfx, Zgpat, Zhx2, Zmat3, Zmpste24, Zscan4a, Zswim6, Zswim8, Zyx
